Organism: Homo sapiens
Source: Harmonizome dataset Tahoe Therapeutics Tahoe 100M Perturbation Atlas
Set type: drug perturbation
Association: gene-drug perturbation associations by differential expression of gene following drug perturbation
Measurement: gene expression by RNA-seq

Increased expression (100):
- LMO7 (LIM domain 7)
- DNAJC15 (DnaJ heat shock protein family (Hsp40) member C15)
- INTS6 (integrator complex subunit 6)
- RNF213 (ring finger protein 213)
- CYP3A5 (cytochrome P450 family 3 subfamily A member 5)
- SMAD3 (SMAD family member 3)
- HCN1 (hyperpolarization activated cyclic nucleotide gated potassium channel 1)
- SPTBN1 (spectrin beta, non-erythrocytic 1)
- LRCH1 (leucine rich repeats and calponin homology domain containing 1)
- NFAT5 (nuclear factor of activated T cells 5)
- ZSWIM6 (zinc finger SWIM-type containing 6)
- EXT1 (exostosin glycosyltransferase 1)
- PLSCR2 (phospholipid scramblase 2)
- SHB (SH2 domain containing adaptor protein B)
- GCLC (glutamate-cysteine ligase catalytic subunit)
- RIGI (RNA sensor RIG-I)
- SP100 (SP100 nuclear body protein)
- GMDS (GDP-mannose 4,6-dehydratase)
- CTNNA1 (catenin alpha 1)
- ANXA2 (annexin A2)
- ERN1 (endoplasmic reticulum to nucleus signaling 1)
- CATSPERB (catsper channel auxiliary subunit beta)
- GULP1 (GULP PTB domain containing engulfment adaptor 1)
- AKAP13 (A-kinase anchoring protein 13)
- EFNB2 (ephrin B2)
- KYNU (kynureninase)
- VMP1 (vacuole membrane protein 1)
- MX1 (MX dynamin like GTPase 1)
- DST (dystonin)
- FNIP2 (folliculin interacting protein 2)
- NABP1 (nucleic acid binding protein 1)
- SIPA1L2 (signal induced proliferation associated 1 like 2)
- DIAPH1 (diaphanous related formin 1)
- ARHGAP26 (Rho GTPase activating protein 26)
- LPP (LIM domain containing preferred translocation partner in lipoma)
- VCL (vinculin)
- TM4SF19 (transmembrane 4 L six family member 19)
- TOX3 (TOX high mobility group box family member 3)
- ELOF1 (elongation factor 1)
- HKDC1 (hexokinase domain containing 1)
- MCTP1 (multiple C2 and transmembrane domain containing 1)
- DIP2B (DIP2 acetate--CoA ligase B (putative))
- TJP1 (tight junction protein 1)
- DDX60 (DExD/H-box helicase 60)
- UBAP2 (ubiquitin associated protein 2)
- SLC2A1 (solute carrier family 2 member 1)
- RBM47 (RNA binding motif protein 47)
- PDZD8 (PDZ domain containing 8)
- RSAD2 (radical S-adenosyl methionine domain containing 2)
- DDX60L (DExD/H-box 60 like)
- AREG (amphiregulin)
- ZNFX1 (zinc finger NFX1-type containing 1)
- RAD51B (RAD51 paralog B)
- KIAA1217 (KIAA1217)
- LAMA4 (laminin subunit alpha 4)
- SQSTM1 (sequestosome 1)
- MAN1A1 (mannosidase alpha class 1A member 1)
- STK24 (serine/threonine kinase 24)
- PLSCR1 (phospholipid scramblase 1)
- HOMER1 (homer scaffold protein 1)
- POU2F2 (POU class 2 homeobox 2)
- HIVEP2 (HIVEP zinc finger 2)
- POF1B (POF1B actin binding protein)
- TNFRSF21 (TNF receptor superfamily member 21)
- ARHGAP27 (Rho GTPase activating protein 27)
- ALCAM (activated leukocyte cell adhesion molecule)
- RFFL (ring finger and FYVE like domain containing E3 ubiquitin protein ligase)
- CHST11 (carbohydrate sulfotransferase 11)
- CTBP2 (C-terminal binding protein 2)
- MYO5B (myosin VB)
- PDLIM5 (PDZ and LIM domain 5)
- TPP2 (tripeptidyl peptidase 2)
- MCU (mitochondrial calcium uniporter)
- PRSS22 (serine protease 22)
- GK (glycerol kinase)
- PADI1 (peptidyl arginine deiminase 1)
- ERBIN (erbb2 interacting protein)
- EIF4G3 (eukaryotic translation initiation factor 4 gamma 3)
- DCBLD2 (discoidin, CUB and LCCL domain containing 2)
- NSMCE2 (NSE2 SUMO ligase component of SMC5/6 complex)
- DUSP10 (dual specificity phosphatase 10)
- PRKCE (protein kinase C epsilon)
- NEDD4L (NEDD4 like E3 ubiquitin protein ligase)
- EPSTI1 (epithelial stromal interaction 1)
- STS (steroid sulfatase)
- PSEN1 (presenilin 1)
- RAPGEF2 (Rap guanine nucleotide exchange factor 2)
- EPB41L1 (erythrocyte membrane protein band 4.1 like 1)
- NRIP1 (nuclear receptor interacting protein 1)
- CEMIP (cell migration inducing hyaluronidase 1)
- SOD2 (superoxide dismutase 2)
- TRIM25 (tripartite motif containing 25)
- WWOX (WW domain containing oxidoreductase)
- MPRIP (myosin phosphatase Rho interacting protein)
- DOCK1 (dedicator of cytokinesis 1)
- FBXO39 (F-box protein 39)
- SETX (senataxin)
- SLC25A25 (solute carrier family 25 member 25)
- ZHX2 (zinc fingers and homeoboxes 2)
- RAB7A (RAB7A, member RAS oncogene family)

Decreased expression (100):
- TPT1 (tumor protein, translationally-controlled 1)
- HSP90B1 (heat shock protein 90 beta family member 1)
- B2M (beta-2-microglobulin)
- PTMA (prothymosin alpha)
- HSPA5 (heat shock protein family A (Hsp70) member 5)
- ZMYND8 (zinc finger MYND-type containing 8)
- HLA-B (major histocompatibility complex, class I, B)
- GAPDH (glyceraldehyde-3-phosphate dehydrogenase)
- LCN2 (lipocalin 2)
- NDRG1 (N-myc downstream regulated 1)
- P4HA1 (prolyl 4-hydroxylase subunit alpha 1)
- TXNIP (thioredoxin interacting protein)
- CANX (calnexin)
- MBNL2 (muscleblind like splicing regulator 2)
- RNF149 (ring finger protein 149)
- H1-0 (H1.0 linker histone)
- PDIA3 (protein disulfide isomerase family A member 3)
- FTL (ferritin light chain)
- RHOBTB3 (Rho related BTB domain containing 3)
- ATP1B1 (ATPase Na+/K+ transporting subunit beta 1)
- ERO1A (endoplasmic reticulum oxidoreductase 1 alpha)
- RPS6 (ribosomal protein S6)
- ZKSCAN1 (zinc finger with KRAB and SCAN domains 1)
- PGK1 (phosphoglycerate kinase 1)
- RPL35A (ribosomal protein L35a)
- UBR2 (ubiquitin protein ligase E3 component n-recognin 2)
- ENO1 (enolase 1)
- AHI1 (Abelson helper integration site 1)
- HLA-E (major histocompatibility complex, class I, E)
- LYZ (lysozyme)
- PABPC1 (poly(A) binding protein cytoplasmic 1)
- NT5C3A (5'-nucleotidase, cytosolic IIIA)
- GOLGA4 (golgin A4)
- ACBD3 (acyl-CoA binding domain containing 3)
- SCD (stearoyl-CoA desaturase)
- UBC (ubiquitin C)
- ATP2C2 (ATPase secretory pathway Ca2+ transporting 2)
- RPL12 (ribosomal protein L12)
- EIF1 (eukaryotic translation initiation factor 1)
- NPEPPS (aminopeptidase puromycin sensitive)
- PRRC2C (proline rich coiled-coil 2C)
- EPCAM (epithelial cell adhesion molecule)
- RBPJ (recombination signal binding protein for immunoglobulin kappa J region)
- P4HB (prolyl 4-hydroxylase subunit beta)
- KDM3A (lysine demethylase 3A)
- WDR45B (WD repeat domain 45B)
- LDHA (lactate dehydrogenase A)
- DSTN (destrin, actin depolymerizing factor)
- LOC102724023 (glutamine amidotransferase class 1 domain containing 3B)
- NEDD9 (neural precursor cell expressed, developmentally down-regulated 9)
- CALR (calreticulin)
- RAB1A (RAB1A, member RAS oncogene family)
- RPL34 (ribosomal protein L34)
- SREBF2 (sterol regulatory element binding transcription factor 2)
- MORF4L2 (mortality factor 4 like 2)
- GFPT1 (glutamine--fructose-6-phosphate transaminase 1)
- AP3B1 (adaptor related protein complex 3 subunit beta 1)
- TMSB10 (thymosin beta 10)
- RBM39 (RNA binding motif protein 39)
- RAB11FIP1 (RAB11 family interacting protein 1)
- RPL23 (ribosomal protein L23)
- RPL19 (ribosomal protein L19)
- GCC2 (GRIP and coiled-coil domain containing 2)
- TM9SF2 (transmembrane 9 superfamily member 2)
- TTC3 (tetratricopeptide repeat domain 3)
- FTH1 (ferritin heavy chain 1)
- ERRFI1 (ERBB receptor feedback inhibitor 1)
- SEC31A (SEC31 homolog A, COPII component)
- RPS8 (ribosomal protein S8)
- PTEN (phosphatase and tensin homolog)
- MT2A (metallothionein 2A)
- SLC38A1 (solute carrier family 38 member 1)
- ERC2 (ELKS/RAB6-interacting/CAST family member 2)
- RPL7L1 (ribosomal protein L7 like 1)
- MXI1 (MAX interactor 1, dimerization protein)
- EZR (ezrin)
- RPL26 (ribosomal protein L26)
- YWHAZ (tyrosine 3-monooxygenase/tryptophan 5-monooxygenase activation protein zeta)
- ESYT2 (extended synaptotagmin 2)
- HLA-A (major histocompatibility complex, class I, A)
- PHF3 (PHD finger protein 3)
- CEP350 (centrosomal protein 350)
- RPS24 (ribosomal protein S24)
- HDLBP (high density lipoprotein binding protein)
- AHNAK (AHNAK nucleoprotein)
- ARL6IP1 (ARL6 interacting reticulophagy regulator 1)
- H3-3B (H3.3 histone B)
- PTBP3 (polypyrimidine tract binding protein 3)
- ZFP36L1 (ZFP36 like 1 zinc finger CCCH-type)
- PLOD2 (procollagen-lysine,2-oxoglutarate 5-dioxygenase 2)
- CMPK1 (cytidine/uridine monophosphate kinase 1)
- CMIP (c-Maf inducing protein)
- TPM4 (tropomyosin 4)
- ANKHD1 (ankyrin repeat and KH domain containing 1)
- GNAS (GNAS complex locus)
- GOLGA2 (golgin A2)
- FNDC3A (fibronectin type III domain containing 3A)
- SYNE2 (spectrin repeat containing nuclear envelope protein 2)
- AKAP9 (A-kinase anchoring protein 9)
- NCOR1 (nuclear receptor corepressor 1)

Gene list: Temsirolimus_COLO 205
Temsirolimus perturbation in COLO 205 cell line (Tahoe Therapeutics)
